# TRIM56

Organism: Homo sapiens
Source: CM4AI KOLF21J CRISPRi Gene Perturbation Atlas, Harmonizome

Up-regulated genes (263):
ANKRD2, OR5B2, LILRB3, ALPG, EIF4E1B, GNAT2, TMEM154, RRM2, CDC42EP4, ADH6, ANGPTL6, MUC16, NOG, GIMAP4, CIBAR2, FAM167A, PAGE2B, FGF4, SLC22A14, ERVV-2, P2RY2, CUL2, RAB6C, BRAP, NPC1L1,
OR2A1, CFAP74, ANKRD55, ZNF784, EPX, FAM9B, WDR87, PKDREJ, KCND3, STRIT1, CPED1, TSNAXIP1, TCF21, EVPL, F5, KCNE1, ACTL8, PIR, DEDD, SMCO3, TRPM1, H4C14, GPX8, IGFL3, TMEM229A,
FCAR, BPHL, C9orf152, RIMBP2, KNOP1, EXOSC8, ARMH2, ADGB, NSG2, SELPLG, KLHDC8A, SLFN14, JSRP1, CNNM4, CCDC190, KCNIP2, MYPN, MS4A13, TBC1D12, ISLR2, NMUR1, HHATL, THRSP, SERPINA5, BLOC1S4,
VPS72, BCL2L15, SNX22, RAG1, SLC46A2, TBX5, FCRLB, ESPNL, TTR, PLA2R1, PLA2G4E, CLEC6A, EZHIP, TRIM10, PSD2, PABPC1L2A, ABCA13, DND1, TLX3, ANP32D, CEP85L, TCAF2, PRNP, CNTF, MAGED4,
OOSP3, WEE2, GJB4, TCF24, NFYA, GASK1B, NPTX1, NOL11, SDR9C7, GOLGA6A, ADAMDEC1, NCAM1, CH25H, CCN3, GBP1, SELENOT, DPRX, CABLES1, BHLHA9, LYZ, SH3BGRL3, GPR82, XXYLT1, PKHD1L1, PHF21A,
MOV10L1, WDFY1, HBE1, HABP2, PRG4, CDK3, METTL27, FER, EREG, APTX, RAB3A, LGALS12, CRB1, IFITM10, CMKLR2, PKP1, ADCY3, CFAP107, HIGD1C, LMOD3, PHF20, MAP3K2, ART1, ZNF324B, GPR150,
FOSB, PSKH2, CPAMD8, ZNF322, IRF8, COX6A2, COX7A1, MROH8, SHE, RGS8, REM2, EMP1, GREP1, SFTPB, NKAIN4, PMP2, TRPM8, CD99L2, VCX2, SLC23A1, LOC124903233, CCNK, NLRP10, DENND1B, BPIFB1,
MEIS2, MGP, BTC, DNAL4, KCNH8, PCDHGB1, IZUMO1, TAF7L, B3GNT8, NPIPA5, LORICRIN, NEUROD4, NAPSA, TMEM215, TEX11, TPRX1, GMIP, GPRC5A, ZNF600, RASSF10, CTAGE4, TMEM106C, TRPA1, DEFB109B, FLRT3,
BICRAL, OR4D9, GBP3, PCDHB11, ACOT1, PAPPA, DPAGT1, ARHGAP26, CCL3L3, AHSG, ZNF256, SLC2A4RG, ABCG8, PNMA8B, MTMR12, IGFL4, MRLN, IGIP, ZNF850, LRG1, OTUD7A, CD27, GABRA4, UNC13C, LAMB4,
TMEM171, KASH5, CD28, SYCP2, ANO3, TYRP1, OTOA, FNDC1, NUP210L, PECAM1, IP6K3, BDNF, ESRP1, SERPINB4, FRG2C, GDF9, SMIM26, HHIPL2, JOSD2, IFT70A, SMIM17, TGFBRAP1, PRSS53, ZNF132, FAM162B,
ZSCAN1, KAZN, GSTA1, FTCD, MLN, CFAP410, SETD5, DRD1, MZB1, KCNE4, PRDM1, HES7, TSGA13
